Set: trichostatin A-3791
Species: Homo sapiens
Database: Harmonizome dataset CMAP Signatures of Differentially Expressed Genes for Small Molecules
Set type: small molecule perturbation
Association: gene-small molecule associations by differential expression of gene following small molecule perturbation
Measurement: gene expression by microarray

Increased expression (100):
- SYT11 (synaptotagmin 11)
- PSMB9 (proteasome 20S subunit beta 9)
- DNAJC12 (DnaJ heat shock protein family (Hsp40) member C12)
- MAK (male germ cell associated kinase)
- KCNH2 (potassium voltage-gated channel subfamily H member 2)
- IRF6 (interferon regulatory factor 6)
- CORO1A (coronin 1A)
- PAIP2B (poly(A) binding protein interacting protein 2B)
- EFNA3 (ephrin A3)
- FABP4 (fatty acid binding protein 4)
- RGCC (regulator of cell cycle)
- FHL3 (four and a half LIM domains 3)
- ARG2 (arginase 2)
- CPM (carboxypeptidase M)
- ENPP2 (ectonucleotide pyrophosphatase/phosphodiesterase 2)
- APAF1 (apoptotic peptidase activating factor 1)
- NEDD9 (neural precursor cell expressed, developmentally down-regulated 9)
- TPPP (tubulin polymerization promoting protein)
- STAT4 (signal transducer and activator of transcription 4)
- AVPI1 (arginine vasopressin induced 1)
- CCN2 (cellular communication network factor 2)
- KIF5C (kinesin family member 5C)
- RGS17 (regulator of G protein signaling 17)
- SLC30A3 (solute carrier family 30 member 3)
- LINC00312 (long independently transcribed non-coding RNA 312)
- BMAL1 (basic helix-loop-helix ARNT like 1)
- KDR (kinase insert domain receptor)
- TUFT1 (tuftelin 1)
- CITED1 (Cbp/p300 interacting transactivator with ED-rich tail 1)
- DUSP1 (dual specificity phosphatase 1)
- STOM (stomatin)
- PDGFRA (platelet derived growth factor receptor alpha)
- PDE4DIP (phosphodiesterase 4D interacting protein)
- STC1 (stanniocalcin 1)
- TUBB2B (tubulin beta 2B class IIb)
- RAB11FIP1 (RAB11 family interacting protein 1)
- TJP3 (tight junction protein 3)
- MAN1C1 (mannosidase alpha class 1C member 1)
- CYP39A1 (cytochrome P450 family 39 subfamily A member 1)
- MAP2K3 (mitogen-activated protein kinase kinase 3)
- BAMBI (BMP and activin membrane bound inhibitor)
- BMP6 (bone morphogenetic protein 6)
- ADGRB2 (adhesion G protein-coupled receptor B2)
- TMPRSS11E (transmembrane serine protease 11E)
- IL7 (interleukin 7)
- MMP1 (matrix metallopeptidase 1)
- SYT1 (synaptotagmin 1)
- MMP16 (matrix metallopeptidase 16)
- CFAP69 (cilia and flagella associated protein 69)
- RGS4 (regulator of G protein signaling 4)
- RAI2 (retinoic acid induced 2)
- H1-10 (H1.10 linker histone)
- TRIM36 (tripartite motif containing 36)
- BCL6 (BCL6 transcription repressor)
- DENND3 (DENN domain containing 3)
- PDE2A (phosphodiesterase 2A)
- ELOVL4 (ELOVL fatty acid elongase 4)
- TRIM9 (tripartite motif containing 9)
- IL1RAP (interleukin 1 receptor accessory protein)
- TPMT (thiopurine S-methyltransferase)
- NGF (nerve growth factor)
- ASMTL (acetylserotonin O-methyltransferase like)
- RGL1 (ral guanine nucleotide dissociation stimulator like 1)
- BAIAP2 (BAR/IMD domain containing adaptor protein 2)
- AQP3 (aquaporin 3 (Gill blood group))
- ABAT (4-aminobutyrate aminotransferase)
- FXYD7 (FXYD domain containing ion transport regulator 7)
- EPHA3 (EPH receptor A3)
- HOXA1 (homeobox A1)
- LUM (lumican)
- SNCB (synuclein beta)
- NR4A2 (nuclear receptor subfamily 4 group A member 2)
- MERTK (MER proto-oncogene, tyrosine kinase)
- PRKAR2B (protein kinase cAMP-dependent type II regulatory subunit beta)
- LMCD1 (LIM and cysteine rich domains 1)
- STARD5 (StAR related lipid transfer domain containing 5)
- KCNJ2 (potassium inwardly rectifying channel subfamily J member 2)
- PCDH9 (protocadherin 9)
- ABCG1 (ATP binding cassette subfamily G member 1)
- GMPR (guanosine monophosphate reductase)
- PLPPR4 (phospholipid phosphatase related 4)
- PCDH7 (protocadherin 7)
- SERPINI1 (serpin family I member 1)
- GLRX (glutaredoxin)
- CXCR4 (C-X-C motif chemokine receptor 4)
- SSBP2 (single stranded DNA binding protein 2)
- OASL (2'-5'-oligoadenylate synthetase like)
- PTGER4 (prostaglandin E receptor 4)
- TAOK3 (TAO kinase 3)
- CDKN1A (cyclin dependent kinase inhibitor 1A)
- ST3GAL5 (ST3 beta-galactoside alpha-2,3-sialyltransferase 5)
- NEAT1 (nuclear paraspeckle assembly transcript 1)
- SYNE3 (spectrin repeat containing nuclear envelope family member 3)
- STON1 (stonin 1)
- AGTR1 (angiotensin II receptor type 1)
- RND1 (Rho family GTPase 1)
- CRISPLD2 (cysteine rich secretory protein LCCL domain containing 2)
- CLMN (calmin)
- CA5B (carbonic anhydrase 5B)
- CDKN1C (cyclin dependent kinase inhibitor 1C)

Decreased expression (100):
- ADNP (activity dependent neuroprotector homeobox)
- AKAP8 (A-kinase anchoring protein 8)
- ANP32A-IT1 (ANP32A intronic transcript 1)
- ASPSCR1 (ASPSCR1 tether for SLC2A4, UBX domain containing)
- BCAR3 (BCAR3 adaptor protein, NSP family member)
- BCL7A (BAF chromatin remodeling complex subunit BCL7A)
- C9orf40 (chromosome 9 open reading frame 40)
- CASD1 (CAS1 domain sialic acid O acetyltransferase 1)
- CBR3 (carbonyl reductase 3)
- CCDC106 (coiled-coil domain containing 106)
- CDC7 (cell division cycle 7)
- CHKB (choline kinase beta)
- CLCF1 (cardiotrophin like cytokine factor 1)
- CPEB1 (cytoplasmic polyadenylation element binding protein 1)
- CTCF (CCCTC-binding factor)
- CUEDC1 (CUE domain containing 1)
- CUL1 (cullin 1)
- CYP20A1 (cytochrome P450 family 20 subfamily A member 1)
- DENND2D (DENN domain containing 2D)
- DEPDC1 (DEP domain containing 1)
- DET1 (DET1 partner of COP1 E3 ubiquitin ligase)
- DTWD1 (DTW motif tRNA-uridine aminocarboxypropyltransferase 1)
- ERMAP (erythroblast membrane associated protein (Scianna blood group))
- FAAP24 (FA core complex associated protein 24)
- FAIM (Fas apoptotic inhibitory molecule)
- FBRS (fibrosin)
- FJX1 (four-jointed box kinase 1)
- FOXA1 (forkhead box A1)
- GABPB1 (GA binding protein transcription factor subunit beta 1)
- GBX2 (gastrulation brain homeobox 2)
- GTF2I (general transcription factor IIi)
- HAS2 (hyaluronan synthase 2)
- HIRIP3 (HIRA interacting protein 3)
- HMGA2 (high mobility group AT-hook 2)
- HMGB3 (high mobility group box 3)
- HROB (homologous recombination factor with OB-fold)
- IFIT2 (interferon induced protein with tetratricopeptide repeats 2)
- IFIT3 (interferon induced protein with tetratricopeptide repeats 3)
- IL7R (interleukin 7 receptor)
- INHBB (inhibin subunit beta B)
- KAT6B (lysine acetyltransferase 6B)
- KEAP1 (kelch like ECH associated protein 1)
- KIF14 (kinesin family member 14)
- KMT5B (lysine methyltransferase 5B)
- LANCL2 (LanC like glutathione S-transferase 2)
- LIF (LIF interleukin 6 family cytokine)
- LMNB1 (lamin B1)
- LPAR1 (lysophosphatidic acid receptor 1)
- LRRC41 (leucine rich repeat containing 41)
- LY6G5C (lymphocyte antigen 6 family member G5C)
- MACROH2A2 (macroH2A.2 histone)
- MAP3K20 (mitogen-activated protein kinase kinase kinase 20)
- MAP3K6 (mitogen-activated protein kinase kinase kinase 6)
- MCOLN3 (mucolipin TRP cation channel 3)
- MEPCE (methylphosphate capping enzyme)
- MRM1 (mitochondrial rRNA methyltransferase 1)
- NLRX1 (NLR family member X1)
- NMI (N-myc and STAT interactor)
- NUP62 (nucleoporin 62)
- PARP12 (poly(ADP-ribose) polymerase family member 12)
- PHF11 (PHD finger protein 11)
- PHF14 (PHD finger protein 14)
- PLK1 (polo like kinase 1)
- PPAN (peter pan homolog)
- PPRC1 (PPARG related coactivator 1)
- PUS1 (pseudouridine synthase 1)
- RBM23 (RNA binding motif protein 23)
- RBM4B (RNA binding motif protein 4B)
- RIN2 (Ras and Rab interactor 2)
- SCAF8 (SR-related CTD associated factor 8)
- SERPINH1 (serpin family H member 1)
- SETD1B (SET domain containing 1B, histone lysine methyltransferase)
- SIM2 (SIM bHLH transcription factor 2)
- SMAGP (small cell adhesion glycoprotein)
- SMARCAL1 (SNF2 related chromatin remodeling annealing helicase 1)
- SMG9 (SMG9 nonsense mediated mRNA decay factor)
- SMPDL3A (sphingomyelin phosphodiesterase acid like 3A)
- SPHK1 (sphingosine kinase 1)
- SRSF4 (serine and arginine rich splicing factor 4)
- SUN2 (Sad1 and UNC84 domain containing 2)
- SUV39H1 (SUV39H1 histone lysine methyltransferase)
- TARBP2 (TARBP2 subunit of RISC loading complex)
- TLCD3A (TLC domain containing 3A)
- TRIB3 (tribbles pseudokinase 3)
- UBXN8 (UBX domain protein 8)
- VEGFC (vascular endothelial growth factor C)
- WT1 (WT1 transcription factor)
- ZBED1 (zinc finger BED-type containing 1)
- ZC3H4 (zinc finger CCCH-type containing 4)
- ZFX (zinc finger protein X-linked)
- ZNF165 (zinc finger protein 165)
- ZNF33B (zinc finger protein 33B)
- ZNF532 (zinc finger protein 532)
- ZNF573 (zinc finger protein 573)
- ZNF668 (zinc finger protein 668)
- ZNF692 (zinc finger protein 692)
- ZNF747 (zinc finger protein 747)
- ZNF76 (zinc finger protein 76)
- ZNF804A (zinc finger protein 804A)
- ZZZ3 (zinc finger ZZ-type containing 3)
